resveratrol DB02709 human GSE25412 sample 3501
Homo sapiens, Enrichr library Drug Perturbations from GEO

Study: GSE25412
Set type: genes differentially expressed after treatment with a drug or compound
Resource: http://www.ncbi.nlm.nih.gov/geo/

Up-regulated or higher (194):
ACTA2, AHR, AHSP, ALDOC, ANKRD1, AQP3, ASB11, ASNS, ATF3, BAIAP2L1, BBC3, BHLHE40, BIRC3, BTG2, C6orf52, CATSPER2P1, CCL20, CCL22, CCN1, CD44, CD55, CD68, CDKN1A, CDKN2D, CEMIP2,
CHAC1, CHCT1, CITED2, CLDN1, CLTRN, CPEB4, CREBRF, CRIM1, CRISPLD2, CSF1, CTSV, CX3CL1, CXCL8, CYP4F11, DDIT3, DENND3, DLL4, DNAJB9, DUSP1, DUSP10, DUSP5, EGR1, ELF3, ELL2, EPAS1,
EPHA2, ERRFI1, FAM117A, FFAR2, FOS, FOSB, FTL, GADD45A, GADD45B, GADD45G, GDF15, GEM, GFPT2, GLRX, GM2A, GPR50, HBEGF, HERPUD1, HIVEP2, HMOX1, HSPA5, ICAM1, ICAM4, ID3, IER3,
IER5, IL18, IL23A, IL32, INSIG1, IQCN, IRF1, ISG20, ITGA3, ITPR1, JUN, JUNB, JUND, KIAA0513, KLF4, KLHL24, KLHL5, KRT81, L1CAM, LAMB3, LAMC2, LCN2, LDLR, LGMN, LIPG,
LYN, MAP1A, MAP1B, MAP2, MIR147B, MIR21, MIR22, MXD1, MYO1E, NECAB2, NEDD9, NEU1, NFKB2, NFKBIZ, NR4A1, NUAK2, OSGIN1, PEPD, PER1, PFKFB2, PHLDA1, PIGA, PLA2G4C, PLAU, PLAUR,
PLD1, PLK2, PLK3, PMAIP1, PPP1R15A, PRSS8, RAB32, RAET1L, RASD1, RELB, RETSAT, RGCC, RGS16, RGS2, RHCG, RHOF, RND1, RND3, RNF151, S100P, SAT1, SEMA7A, SERPINB5, SERPINB9, SERPINE1,
SERPINE2, SERPINI1, SERTAD1, SESN2, SFN, SLC13A3, SLFN5, SLPI, SNAI1, SNAI2, SNX31, SQSTM1, SRXN1, STXBP1, TES, TGFBI, THEMIS2, TIMP2, TIPARP, TLCD1, TMEM88, TNF, TNFAIP8, TNFRSF12A, TNFRSF21,
TNFRSF9, TNFSF9, TP53INP1, TPP1, TRAF4, TSPAN31, TUFT1, ULBP1, USP17L20, USP17L6P, USP17L9P, VGF, WIPI1, ZBTB21, ZC3H12A, ZFP36, ZFYVE1, ZMAT3, ZSWIM6

Down-regulated or lower (406):
PIK3C2B PDZK1 SASS6 ZGRF1 TACC3 SYCP2 H1-3 RAD51 SKP2 CLSPN ASPM OAS1 HCAR1 DCLRE1A PHF19 KIF22 LOC1720 LIN9 FANCG H4C3 CCNB2 PSRC1 SPAG5 PARP9 CDC25C
AURKB MBOAT1 UNG UBE2C TRAF5 NUF2 SCIN ZFP30 GPSM2 HMMR SLC16A14 SPC25 CDCA7 HSD17B11 SKA2 ELOVL6 CDC7 H2BC9 RNU5D-1 DEPDC1B CKAP2 PSPH RAB30 CHEK1 H2AC4
CCNB1 KNL1 FANCA SACK1A RRM2 TMT1A PPWD1 GPER1 KIF14 CENPK ANLN ACAA2 TCF19 PIMREG SIDT1 TICRR SNORD30 TMEM45A ENPEP MPHOSPH9 OAS2 SLC18B1 LRIG3 THOC1 ATAD5
FIGNL1 COL12A1 SAMD9 ZNF594 CDKN3 TDRD5 XRCC2 FIRRM ZDHHC6 HELLS CDC25A ASB9 TYRO3 EME1 IFIT3 PRIM1 NDC80 MCM8 RRM1 GMNN HENMT1 SLITRK6 H2BC12L NUP88 SPC24
GRAMD1C HJURP FAR2 NCAPG INTS3 C1QTNF9B RMND1 NHLRC2 E2F2 SMC4 FEN1 KIF4A NEK2 LRRCC1 RUMY4 DUT H2AC20 RBM8A GINS1 RFC4 CCNA2 SLC9A2 MTFR2 E2F8 GTSE1
RUMY1 H2BC7 TOE1 PRC1 DHFR PLCH1 MCM7 DSCC1 FST CIT NCAPD2 STIL POLE2 GEN1 MELK DTL NPY1R XPO1 CDCA8 H3C12 CENPI SUV39H1 ZNF367 CAP2 H1-5
DIAPH3 AKAP6 ARHGAP11A MTREX NUSAP1 FRRS1 TPX2 LMNB1 DLEU2 COQ3 PIGB ANKRD22 ELOVL2 HGD KIF18A MKI67 FAM111B EMP2 H4C6 PLK1 CENPA USP13 MTBP MIS18BP1 MCM5
SKA1 ORC6 TMPO GPR160 NCAPH TK1 B3GALNT1 RTKN2 SP110 IQGAP3 PIK3C2G TRERF1 RAPGEFL1 FANCI IFI44L FANCB SGO2 SERTAD4 G2E3 ARID2 SENP7 PDK2 RAD51AP1 AOPEP ATP8A2
AFAP1L2 FAABTP BRIP1 RAD54B ALKBH8 H3C2 TRIM14 TTK CDCA3 H3C7 H2BC4 KLHL4 DDX60 TMEM237 POLA2 AARD SHCBP1 LOC100129033 MSH2 ANKFN1 STAG1 GALM NMI TMEM229B MSMB
C9orf152 KNTC1 TMEM117 CENPL ETNK2 SPART MDC1 ST8SIA6 SPDL1 H3C8 PKMYT1 BUB1B SGO1 MCM2 TNFSF10 RMI1 RERG CDC6 BLM PLCXD1 NPY5R KIF11 SRSF10 MLKL NAALADL2
TET2 PBK KIF4B PRR11 PMP22 POLQ H2AC12 PRLR ATAD2 SACK1B IFIT1 SYTL5 UGT2B28 UBE2T MANSC1 CCNE2 TRIM59 CAB39L NCAPD3 H2AC21 CDK2 CENPU MANEA PLK4 BRCA2
UGT2B7 SYNPO2 KIF20B NEIL3 AURKA CDC23 FOXM1 MCM6 WDHD1 TOP2A KIFC1 PCLAF ORC1 MYB TRIP13 CCNF H2BC14 EXO1 C5orf34 C2orf15 SLC4A10 H3C11 ERCC6L SLC1A2 ESCO2
PLEKHS1 USP18 H2BC10 PLCB4 DEPDC1 NCAPG2 GINS2 DCPH1 DDIAS POP1 BUB1 ESPL1 RFC3 CA8 WDR76 PLEKHA2 ZNF566 CDC45 GJB7 MX2 TTF2 SULF1 PRR15L ANP32E SFXN2
CDCA5 XAF1 MEIS2 KIF23 HMGB2 CEP78 MYBL2 FANCD2 DLGAP5 FANCL VWC2L FBXO5 C18orf54 GINS3 CENPW H1-4 RIBC2 RAD54L NUP107 CDCA7L ECT2 HERC6 UGT2B15 MCM3 IFIH1
SKA3 ZWINT POLD3 IL20 BRCA1 IFT70B CENPF IGFBP5 KIF2C RACGAP1 DNA2 CDK1 FAM234B MINDY1 MMS22L POF1B KNSTRN GPX8 MASTL MRE11 SMC2 TRPS1 CKAP2L HASPIN IKZF2
METTL4 C6orf141 KIF15 GIMAP2 MND1 MTHFD1 MMACHC MAD2L1 MCM10 PBX1 CCDC34 CENPE CLEC7A CEP55 SLC25A12 H2AC14 NAPEPLD CDCA2 CIP2A ZBTB14 VAV3 H2AC7 DSN1 TROAP SNORD49A
POLA1 ZNHIT6 PARPBP CENPO IL17RB MCM4
